# CPC011 VCAP 6H-zeranol-10.0

Organism: Homo sapiens
Source: Enrichr library LINCS L1000 Chem Pert
Set type: genes differentially expressed after treatment with a drug or compound
Resource: https://clue.io/

Up-regulated or higher (13):
CAPN1, SMC3, CSGALNACT2, ABHD2, COL11A2, NIBAN1, ISG20L2, C6orf47, CLCNKB, DCUN1D4, GPR161, DNAH3, ALDH1A3

Down-regulated or lower (18):
- AIF1 (allograft inflammatory factor 1)
- ARID4B (AT-rich interaction domain 4B)
- CDKN2D (cyclin dependent kinase inhibitor 2D)
- DEFB1 (defensin beta 1)
- DPF2 (double PHD fingers 2)
- EIF2B4 (eukaryotic translation initiation factor 2B subunit delta)
- GAP43 (growth associated protein 43)
- HUS1 (HUS1 checkpoint clamp component)
- IDH3A (isocitrate dehydrogenase (NAD(+)) 3 catalytic subunit alpha)
- MAN2B1 (mannosidase alpha class 2B member 1)
- MVB12B (multivesicular body subunit 12B)
- P2RY14 (purinergic receptor P2Y14)
- P2RY2 (purinergic receptor P2Y2)
- PRKCI (protein kinase C iota)
- RBCK1 (RANBP2-type and C3HC4-type zinc finger containing 1)
- SYNRG (synergin gamma)
- TNFAIP8 (TNF alpha induced protein 8)
- XIST (X inactive specific transcript)
